Organism: Homo sapiens
Source: Harmonizome dataset Tahoe Therapeutics Tahoe 100M Perturbation Atlas
Set type: drug perturbation
Association: gene-drug perturbation associations by differential expression of gene following drug perturbation
Measurement: gene expression by RNA-seq

Increased expression (100):
- NCKAP5 (NCK associated protein 5)
- HSP90B1 (heat shock protein 90 beta family member 1)
- EXT1 (exostosin glycosyltransferase 1)
- SPTBN1 (spectrin beta, non-erythrocytic 1)
- SAMD4A (sterile alpha motif domain containing 4A)
- NAALADL2 (N-acetylated alpha-linked acidic dipeptidase like 2)
- CEMIP2 (cell migration inducing hyaluronidase 2)
- ERRFI1 (ERBB receptor feedback inhibitor 1)
- DST (dystonin)
- PARP4 (poly(ADP-ribose) polymerase family member 4)
- H1-0 (H1.0 linker histone)
- CANX (calnexin)
- SOD2 (superoxide dismutase 2)
- GBP2 (guanylate binding protein 2)
- SRRM2 (serine/arginine repetitive matrix 2)
- MBNL2 (muscleblind like splicing regulator 2)
- SPATS2L (spermatogenesis associated serine rich 2 like)
- RNF43 (ring finger protein 43)
- CXCL8 (C-X-C motif chemokine ligand 8)
- TOP2A (DNA topoisomerase II alpha)
- HUWE1 (HECT, UBA and WWE domain containing E3 ubiquitin protein ligase 1)
- USP54 (ubiquitin specific peptidase 54)
- DUSP16 (dual specificity phosphatase 16)
- MKI67 (marker of proliferation Ki-67)
- PDIA4 (protein disulfide isomerase family A member 4)
- KLF5 (KLF transcription factor 5)
- UBC (ubiquitin C)
- ASPM (assembly factor for spindle microtubules)
- IFNGR1 (interferon gamma receptor 1)
- ARHGAP32 (Rho GTPase activating protein 32)
- MUC20 (mucin 20, cell surface associated)
- TSC22D1 (TSC22 domain family member 1)
- TMPRSS4 (transmembrane serine protease 4)
- ARRDC3 (arrestin domain containing 3)
- DSCAML1 (DS cell adhesion molecule like 1)
- TNNC1 (troponin C1, slow skeletal and cardiac type)
- HS2ST1 (heparan sulfate 2-O-sulfotransferase 1)
- PLOD2 (procollagen-lysine,2-oxoglutarate 5-dioxygenase 2)
- OGA (O-GlcNAcase)
- PTBP3 (polypyrimidine tract binding protein 3)
- STEAP2 (STEAP2 metalloreductase)
- ATP10B (ATPase phospholipid transporting 10B (putative))
- CYP3A5 (cytochrome P450 family 3 subfamily A member 5)
- CALR (calreticulin)
- MBD5 (methyl-CpG binding domain protein 5)
- RUNX1 (RUNX family transcription factor 1)
- TRIO (trio Rho guanine nucleotide exchange factor)
- RAB11FIP1 (RAB11 family interacting protein 1)
- POF1B (POF1B actin binding protein)
- ARHGEF38 (Rho guanine nucleotide exchange factor 38)
- PRELID2 (PRELI domain containing 2)
- GCC2 (GRIP and coiled-coil domain containing 2)
- MXI1 (MAX interactor 1, dimerization protein)
- UBR2 (ubiquitin protein ligase E3 component n-recognin 2)
- CATSPERB (catsper channel auxiliary subunit beta)
- AHNAK (AHNAK nucleoprotein)
- RAPGEF1 (Rap guanine nucleotide exchange factor 1)
- EHF (ETS homologous factor)
- JMJD1C (jumonji domain containing 1C)
- RAPGEF5 (Rap guanine nucleotide exchange factor 5)
- MYH9 (myosin heavy chain 9)
- KIAA1217 (KIAA1217)
- CENPF (centromere protein F)
- MECOM (MDS1 and EVI1 complex locus)
- MBOAT2 (membrane bound glycerophospholipid O-acyltransferase 2)
- B3GNT5 (UDP-GlcNAc:betaGal beta-1,3-N-acetylglucosaminyltransferase 5)
- TC2N (tandem C2 domains, nuclear)
- LCORL (ligand dependent nuclear receptor corepressor like)
- ATXN1 (ataxin 1)
- DAB2 (DAB adaptor protein 2)
- NCALD (neurocalcin delta)
- VPS13C (vacuolar protein sorting 13 homolog C)
- FAAH2 (fatty acid amide hydrolase 2)
- ZMYM2 (zinc finger MYM-type containing 2)
- APP (amyloid beta precursor protein)
- ITGB6 (integrin subunit beta 6)
- RTN4 (reticulon 4)
- SH3GLB1 (SH3 domain containing GRB2 like, endophilin B1)
- CHD9 (chromodomain helicase DNA binding protein 9)
- CD44 (CD44 molecule (IN blood group))
- PHF3 (PHD finger protein 3)
- CDC42BPA (CDC42 binding protein kinase alpha)
- TSHZ2 (teashirt zinc finger homeobox 2)
- IFT88 (intraflagellar transport 88)
- CKAP2 (cytoskeleton associated protein 2)
- RAD54B (RAD54 homolog B)
- MCTP2 (multiple C2 and transmembrane domain containing 2)
- ATM (ATM serine/threonine kinase)
- LIPH (lipase H)
- ALPK1 (alpha kinase 1)
- PRSS3 (serine protease 3)
- IL20RA (interleukin 20 receptor subunit alpha)
- PPP1CB (protein phosphatase 1 catalytic subunit beta)
- SCAPER (S-phase cyclin A associated protein in the ER)
- PDZD8 (PDZ domain containing 8)
- PPARGC1A (PPARG coactivator 1 alpha)
- ASPH (aspartate beta-hydroxylase)
- CHD6 (chromodomain helicase DNA binding protein 6)
- PRKG1 (protein kinase cGMP-dependent 1)
- FUT8 (fucosyltransferase 8)

Decreased expression (100):
- B2M (beta-2-microglobulin)
- EPSTI1 (epithelial stromal interaction 1)
- ERBIN (erbb2 interacting protein)
- EGR1 (early growth response 1)
- TPT1 (tumor protein, translationally-controlled 1)
- STS (steroid sulfatase)
- BTBD9 (BTB domain containing 9)
- RAB7A (RAB7A, member RAS oncogene family)
- NFAT5 (nuclear factor of activated T cells 5)
- C6orf132 (chromosome 6 open reading frame 132)
- LYZ (lysozyme)
- PTMA (prothymosin alpha)
- DNAJC15 (DnaJ heat shock protein family (Hsp40) member C15)
- MGAT5 (alpha-1,6-mannosylglycoprotein 6-beta-N-acetylglucosaminyltransferase)
- GCLC (glutamate-cysteine ligase catalytic subunit)
- PKM (pyruvate kinase M1/2)
- STAT1 (signal transducer and activator of transcription 1)
- NPSR1 (neuropeptide S receptor 1)
- N4BP2L2 (NEDD4 binding protein 2 like 2)
- CHST11 (carbohydrate sulfotransferase 11)
- AREG (amphiregulin)
- GAPDH (glyceraldehyde-3-phosphate dehydrogenase)
- LOC102724023 (glutamine amidotransferase class 1 domain containing 3B)
- FTH1 (ferritin heavy chain 1)
- RNF213 (ring finger protein 213)
- FTL (ferritin light chain)
- DNAJC3 (DnaJ heat shock protein family (Hsp40) member C3)
- RPL35A (ribosomal protein L35a)
- GMDS (GDP-mannose 4,6-dehydratase)
- PCCA (propionyl-CoA carboxylase subunit alpha)
- TJP1 (tight junction protein 1)
- MAP7 (microtubule associated protein 7)
- ERO1A (endoplasmic reticulum oxidoreductase 1 alpha)
- MX2 (MX dynamin like GTPase 2)
- HLA-B (major histocompatibility complex, class I, B)
- IFI6 (interferon alpha inducible protein 6)
- MT2A (metallothionein 2A)
- SLC12A2 (solute carrier family 12 member 2)
- ITGA6 (integrin subunit alpha 6)
- PTPN12 (protein tyrosine phosphatase non-receptor type 12)
- DIAPH1 (diaphanous related formin 1)
- POTEF (POTE ankyrin domain family member F)
- LOC112694756 (uncharaterized LOC112694756)
- TMSB10 (thymosin beta 10)
- TMC5 (transmembrane channel like 5)
- P4HB (prolyl 4-hydroxylase subunit beta)
- BAIAP2L1 (BAR/IMD domain containing adaptor protein 2 like 1)
- PABPC1 (poly(A) binding protein cytoplasmic 1)
- RIGI (RNA sensor RIG-I)
- AGAP1 (ArfGAP with GTPase domain, ankyrin repeat and PH domain 1)
- FNDC3B (fibronectin type III domain containing 3B)
- TM4SF19 (transmembrane 4 L six family member 19)
- BCL2L1 (BCL2 like 1)
- TNS4 (tensin 4)
- RSAD2 (radical S-adenosyl methionine domain containing 2)
- NDRG1 (N-myc downstream regulated 1)
- RPLP1 (ribosomal protein lateral stalk subunit P1)
- HM13 (histocompatibility minor 13)
- ZSWIM6 (zinc finger SWIM-type containing 6)
- UBAP2 (ubiquitin associated protein 2)
- RPL34 (ribosomal protein L34)
- IGFBP3 (insulin like growth factor binding protein 3)
- MSI2 (musashi RNA binding protein 2)
- ANKRD10 (ankyrin repeat domain 10)
- UBE2R2 (ubiquitin conjugating enzyme E2 R2)
- KRT19 (keratin 19)
- RPL23 (ribosomal protein L23)
- ZMYND8 (zinc finger MYND-type containing 8)
- IFIT2 (interferon induced protein with tetratricopeptide repeats 2)
- ACTG1 (actin gamma 1)
- SLC38A1 (solute carrier family 38 member 1)
- B4GALT5 (beta-1,4-galactosyltransferase 5)
- S100P (S100 calcium binding protein P)
- IFIT3 (interferon induced protein with tetratricopeptide repeats 3)
- ATF4 (activating transcription factor 4)
- RPS6 (ribosomal protein S6)
- DDIT3 (DNA damage inducible transcript 3)
- IFI27 (interferon alpha inducible protein 27)
- LLGL2 (LLGL scribble cell polarity complex component 2)
- CTNNA1 (catenin alpha 1)
- EFHD2 (EF-hand domain family member D2)
- HLA-A (major histocompatibility complex, class I, A)
- NT5C3A (5'-nucleotidase, cytosolic IIIA)
- CTSD (cathepsin D)
- SLC7A1 (solute carrier family 7 member 1)
- KPNB1 (karyopherin subunit beta 1)
- SERINC5 (serine incorporator 5)
- ANKHD1 (ankyrin repeat and KH domain containing 1)
- INTS6 (integrator complex subunit 6)
- SP100 (SP100 nuclear body protein)
- RPS8 (ribosomal protein S8)
- IFITM3 (interferon induced transmembrane protein 3)
- ANKRD11 (ankyrin repeat domain 11)
- STAT3 (signal transducer and activator of transcription 3)
- MCL1 (MCL1 apoptosis regulator, BCL2 family member)
- EIF1 (eukaryotic translation initiation factor 1)
- FOS (Fos proto-oncogene, AP-1 transcription factor subunit)
- RPS24 (ribosomal protein S24)
- TOB1 (transducer of ERBB2, 1)
- RBCK1 (RANBP2-type and C3HC4-type zinc finger containing 1)

Gene list: Daptomycin_COLO 205
Daptomycin perturbation in COLO 205 cell line (Tahoe Therapeutics)
